Organism: Homo sapiens
Source: Harmonizome dataset Tahoe Therapeutics Tahoe 100M Perturbation Atlas
Set type: drug perturbation
Association: gene-drug perturbation associations by differential expression of gene following drug perturbation
Measurement: gene expression by RNA-seq

Increased expression (100):
SMAD3, EFNA5, AKAP12, FAM20C, NAV2, ABTB2, LOXL2, SOD2, HIVEP2, TRIO, INTS6, MAGI2, SEPTIN9, AGAP1, MYH9, ITPR1, MYC, GRB10, HMGA2, EXT1, TGM2, NEDD4L, GFPT2, PCBP2, ZSWIM6,
AADAC, EGFR, RUNX1, PRELID2, PLOD2, ADAMTS14, GPRC5A, ATXN1, LHFPL2, RARB, ECE1, SIPA1L1, SQSTM1, HNRNPA1, PFKP, ASPH, CEP250, LAMC1, FNDC3B, KCNMA1, DYNC1H1, BACE2, EEF2, EEF1A1, RPL31,
DHRS3, WWTR1, MYO10, MCL1, HIPK2, SHB, APLP2, SDK1, HDAC9, RPL4, PFKFB4, NFATC2, TBC1D8, PYGL, MAML2, NDRG1, RNF213, BIRC3, FAM107B, NTN4, TMTC2, ZNF638, ASCC3, HNRNPA2B1, PPFIBP1,
SLC5A3, GALNT18, SOS1, AVIL, MYOF, ANGPTL4, SLC6A6, KSR1, PLEC, IGF1R, CACNA2D3, PALM2AKAP2, CRIM1, EHBP1, GLS2, FBXL13, NEBL, HSP90B1, FAM219A, CCSER1, PARP14, SPSB1, DENND1A, PTK2, MAD1L1

Decreased expression (100):
- NAMPT (nicotinamide phosphoribosyltransferase)
- TMSB10 (thymosin beta 10)
- PTPN12 (protein tyrosine phosphatase non-receptor type 12)
- PDE4D (phosphodiesterase 4D)
- CXCL8 (C-X-C motif chemokine ligand 8)
- SERPINE2 (serpin family E member 2)
- GAPDH (glyceraldehyde-3-phosphate dehydrogenase)
- S100A6 (S100 calcium binding protein A6)
- OSMR (oncostatin M receptor)
- DPYD (dihydropyrimidine dehydrogenase)
- RAB27B (RAB27B, member RAS oncogene family)
- TFPI2 (tissue factor pathway inhibitor 2)
- CD55 (CD55 molecule (Cromer blood group))
- GLCCI1 (glucocorticoid induced 1)
- ZMYND8 (zinc finger MYND-type containing 8)
- SEMA3A (semaphorin 3A)
- ZFP36L1 (ZFP36 like 1 zinc finger CCCH-type)
- TIMP1 (TIMP metallopeptidase inhibitor 1)
- NPC1 (NPC intracellular cholesterol transporter 1)
- PTGS2 (prostaglandin-endoperoxide synthase 2)
- STC1 (stanniocalcin 1)
- POTEF (POTE ankyrin domain family member F)
- NRP1 (neuropilin 1)
- CYP1B1 (cytochrome P450 family 1 subfamily B member 1)
- ZEB2 (zinc finger E-box binding homeobox 2)
- RASSF8 (Ras association domain family member 8)
- LMAN1 (lectin, mannose binding 1)
- EGR1 (early growth response 1)
- RPS6KA3 (ribosomal protein S6 kinase A3)
- TPT1 (tumor protein, translationally-controlled 1)
- ANK3 (ankyrin 3)
- CD44 (CD44 molecule (IN blood group))
- HAS2 (hyaluronan synthase 2)
- WSB1 (WD repeat and SOCS box containing 1)
- SNX9 (sorting nexin 9)
- MEF2A (myocyte enhancer factor 2A)
- RBPJ (recombination signal binding protein for immunoglobulin kappa J region)
- B2M (beta-2-microglobulin)
- IQGAP1 (IQ motif containing GTPase activating protein 1)
- ABCA1 (ATP binding cassette subfamily A member 1)
- EDIL3 (EGF like and discoidin domains 3)
- JMJD1C (jumonji domain containing 1C)
- NRG1 (neuregulin 1)
- SPRED2 (sprouty related EVH1 domain containing 2)
- RALA (RAS like proto-oncogene A)
- RAB1A (RAB1A, member RAS oncogene family)
- MAP1B (microtubule associated protein 1B)
- TRPS1 (transcriptional repressor GATA binding 1)
- CEMIP (cell migration inducing hyaluronidase 1)
- VRK2 (VRK serine/threonine kinase 2)
- ARHGAP5 (Rho GTPase activating protein 5)
- RAP1B (RAP1B, member of RAS oncogene family)
- DNAJC1 (DnaJ heat shock protein family (Hsp40) member C1)
- NAV3 (neuron navigator 3)
- HIF1A (hypoxia inducible factor 1 subunit alpha)
- KDM2A (lysine demethylase 2A)
- AKAP13 (A-kinase anchoring protein 13)
- SOS2 (SOS Ras/Rho guanine nucleotide exchange factor 2)
- IGFBP3 (insulin like growth factor binding protein 3)
- PTMA (prothymosin alpha)
- RBM39 (RNA binding motif protein 39)
- PNRC1 (proline rich nuclear receptor coactivator 1)
- RBMS1 (RNA binding motif single stranded interacting protein 1)
- LRRFIP1 (LRR binding FLII interacting protein 1)
- ADAMTS6 (ADAM metallopeptidase with thrombospondin type 1 motif 6)
- CSGALNACT1 (chondroitin sulfate N-acetylgalactosaminyltransferase 1)
- RNF24 (ring finger protein 24)
- ABCA6 (ATP binding cassette subfamily A member 6)
- TIMP3 (TIMP metallopeptidase inhibitor 3)
- CLMP (CXADR like cell adhesion molecule)
- IER3 (immediate early response 3)
- NPEPPS (aminopeptidase puromycin sensitive)
- MAP1LC3B (microtubule associated protein 1 light chain 3 beta)
- PRRC2C (proline rich coiled-coil 2C)
- CNOT2 (CCR4-NOT transcription complex subunit 2)
- FNBP1 (formin binding protein 1)
- TPM4 (tropomyosin 4)
- IL1B (interleukin 1 beta)
- ARID3B (AT-rich interaction domain 3B)
- ADAM28 (ADAM metallopeptidase domain 28)
- NR3C1 (nuclear receptor subfamily 3 group C member 1)
- FTL (ferritin light chain)
- ADAMTS12 (ADAM metallopeptidase with thrombospondin type 1 motif 12)
- ENO2 (enolase 2)
- CDH2 (cadherin 2)
- FN1 (fibronectin 1)
- PRRX1 (paired related homeobox 1)
- MT2A (metallothionein 2A)
- HEG1 (heart development protein with EGF like domains 1)
- PRR16 (proline rich 16)
- RNF149 (ring finger protein 149)
- SOX4 (SRY-box transcription factor 4)
- ANKRD12 (ankyrin repeat domain 12)
- ITGAV (integrin subunit alpha V)
- PFN1 (profilin 1)
- F3 (coagulation factor III, tissue factor)
- RICTOR (RPTOR independent companion of MTOR complex 2)
- CDCP1 (CUB domain containing protein 1)
- MAP3K2 (mitogen-activated protein kinase kinase kinase 2)
- COPA (coat protein complex I subunit alpha)

Gene list: Tolcapone_NCI-H1792
Tolcapone perturbation in NCI-H1792 cell line (Tahoe Therapeutics)
